RIPK1 knockdown 96h HEPG2
Homo sapiens, Enrichr library L1000 Kinase and GPCR Perturbations

Set type: genes differentially expressed after knockdown, knockout, mutation or overexpression of the named gene
Resource: https://clue.io/

Up-regulated or higher (300):
ABCC6, ABHD6, ACOXL, ACTB, ADAM11, ADAM18, ADCY2, ADGRV1, ADRB1, AGBL2, AKT2, AMELX, ANKRD34C, AP3B1, APOE, ARHGEF15, ARSB, ASH1L, ATG7, ATP5MC3, AVPR1A, B9D1, BFAR, BMP8A, BNIP1,
BPNT1, BTG2, C11orf71, C8ORF60, CACNA1H, CACNA1I, CARF, CAT, CBX4, CCDC33, CCHCR1, CCT8, CCZ1, CDC37, CDH16, CDK3, CEP43, CFAP45, CFAP46, CFP, CIDEB, CIITA, CILK1, CLCA3P, CNGA1,
CNGB1, CNR2, CNTN5, CNTNAP3B, COL4A4, COQ7, COX7A2, CPLANE2, CPSF4, CREG1, CRELD1, CRYAA, CYP19A1, DBH, DCHS2, DDR1-DT, DISC1, DNAH2, DNAI4, DOP1B, ECEL1, EDEM2, EFCC1, EFHC2, ELMO3,
EMX1, ENPP1, EPPIN, F2RL2, FAM153A, FAM224A, FBXW11, FLJ13224, FLT1, FN3K, FRMD4A, FSCN2, G3BP1, G6PC1, G6PC2, GABRA4, GABRR1, GCM2, GEMIN8, GJB4, GJC1, GJD2, GLP1R, GLRA3, GNG13,
GP5, GPR135, GPR4, GRIN2B, GRIN2D, GRM2, GRM7, GSTA3, GTPBP10, H2AC13, H3-4, H4C7, HCK, HCRTR1, HES2, HOXB1, HPS1, HRH4, HS6ST1, HTR7P1, HYMAI, ICOSLG, IFNA16, IFNA5, IL12RB1,
ISOC2, ITSN1, KALRN, KCNB1, KCNE1, KCNE2, KCNJ5, KCNJ8, KCNK10, KCNMA1, KCNV2, KERA, KIAA1654, KIF25-AS1, KIR3DX1, KIZ, KLHDC10, KPNA5, LBX1, LILRP2, LIPA, LOC100131298, LOC100131510, LOC100287590, LRRC3,
LRTM1, MACROH2A1, MAGEA8, MAGEB4, MAGEC3, MAGIX, MBD1, MBD4, MC2R, MCM3AP, MCM3AP-AS1, MGAT1, MGC4859, MICOS10P1, MILR1, MMP28, MPL, MTTP, NBR2, NCAPH2, NCBP1, NCF1C, NDOR1, NFKB2, NLRP2,
NMBR, NOX3, NPR3, NPY2R, NSA2, NTN3, NUDT7, NXPH3, OGDH, ONECUT1, OPRM1, OR7C1, OTUD7B, P2RX6, P2RY6, PAAF1, PAX1, PAX3, PCDHGA11, PCDHGA3, PDC, PELO, PFKFB1, PGP, PHF14,
PKNOX2, PLCB2, PLCL2, PLEKHF1, POM121L2, PPIE, PPM1E, PRDM10, PRDM11, PREX2, PRPF40A, PRY, PTCD2, PTGIR, PTK2B, PTTG2, RAB40AL, RAB6B, RAPSN, RASA3, RBBP9, REG1CP, RFX1, RNF25, RPL24,
RPL35A, RPL6, RXRA, SARDH, SCAI, SCAND2P, SCNM1, SCNN1A, SDC1, SDHD, SHH, SIRT5, SLC14A2, SLC22A13, SLC22A17, SLC25A30, SLC25A42, SLC2A8, SLC30A10, SLC35E1, SLC4A10, SLC66A3, SLC8A1, SPAM1, SPATA6,
SPI1, SRP19, SRSF1, SSX7, ST7, ST8SIA1, STXBP1, STXBP5L, SYN2, TAF1, TAS2R16, TAS2R8, TBC1D22B, TECTA, TEKT2, TEX12, TEX41, TIAM2, TLX3, TMED7, TMEM94, TNP2, TOP3B, TREH, TRIM13,
TRMT9B, TSGA10, TSNAXIP1, TTPAL, TTTY15, TUBGCP4, UBA5, UBA6, USH2A, USP53, UST, VNN3P, WARS2, XYLB, ZBBX, ZCCHC4, ZNF287, ZNF33B, ZNF442, ZNF460, ZNF550, ZNF589, ZNF771, ZNF79, ZPR1P1

Down-regulated or lower (300):
KIF2A, DICER1, PCDHA9, RSAD1, TEX261, BTNL3, SLC25A13, USP19, CHRNA10, FLCN, KIF5B, ENOSF1, WDR33, GPAA1, LIMK1, PILRB, ATXN1, BAZ1B, TUBA3D, EIF6, LMBR1L, KRT23, DCAF7, PIP4K2A, IST1,
DPF2, ATMIN, RAB3IL1, AREL1, SIRT7, PTAFR, MRTFB, EXTL1, CASZ1, POLR2I, NEDD4, GDF5, SPG21, GUK1, JMJD7, DR1, AMD1, POLE, ENGASE, STRA6, ZNF3, FAM168A, KIF15, GTF2B, RPS15A,
LIF, UCKL1, NEURL1, TJP2, NRF1, FAAP100, GDAP1L1, RTCA, CCP110, AP3S2, TUBA1B, SLC25A44, KLHL25, CLASP2, ZNF263, BORA, OPRD1, RARA, SEPTIN2, ADARB1, NPLOC4, TINF2, CCDC134, RPS4X, DDX46,
DNAJC8, ATAD3A, RPS13, TRAF2, RPS23, CCDC25, RBM17, CHMP7, FAT1, ZNF862, FOXJ3, TYRO3, RPL39, NAT9, SNX1, SON, FYN, VDAC2, CASKIN2, MAP6D1, SFT2D2, SERPINB6, PRORP, ZBP1, RAB11FIP5,
ATP6V0A2, CAMSAP1, OTUD3, APBB1, CCDC85B, LRCH4, TOM1, DLGAP1, GRWD1, EIF4H, LRP8, ALPL, APPL2, NUP205, MYL10, UBR4, EXOSC7, GPS1, ERCC1, PPIP5K1, ADAM19, ZNF212, ZNF282, CD47, GDF11,
DMAC2, AURKA, BCL2, TLE6, R3HCC1, PATZ1, MON2, RPS18, CCDC68, HSPA12A, SDHB, INTS12, RUFY3, ITPKB, TRAPPC9, NAA80, MGAT3, OSBPL10, PRKCA, SPHK1, RPL41, RBM10, P3H4, RPLP0, RNH1,
CTSK, B4GALT2, GDF15, KRT33B, SNU13, ARFGAP1, B4GALT7, TMPRSS5, ASIC4, AP5Z1, SBSPON, POLR2A, ANKRD40, TCP10L3, SEL1L, CFTR, PUM3, SLC35F6, PAX5, KLHDC4, PIK3R1, ZNF335, PACS2, CNIH3, WASHC3,
PYCR3, TRIB1, RAE1, SHARPIN, POMP, CORO7, ERCC2, GLRX2, SCML1, AAGAB, BCORL1, PEX1, RHBDF1, THOC2, POLA1, EZH2, PIWIL2, BRF1, GRIA4, PIGC, NCOR2, TRIM9, PSD, QTRT2, HTR6,
ACAD10, LIM2, NONO, STX2, RTF2, HACD3, SART3, SMG5, LINC01711, DYNC1H1, FGD1, PAK4, PLCXD1, SGTA, DPY19L1, HMX1, AAAS, PIK3C2A, SF3A2, MTMR9, TAF2, FKBP6, ERG, SETD4, GRB10,
KCTD2, STMN1, KCNK7, FER1L4, HIF1AN, ARID5A, TFIP11, AOC2, ZEB2, POLG, MALT1, RPL32, TSR2, PLA2G3, WDR25, SLC49A3, KCNA4, LSM3, SLC9A5, INSL4, EVC, THUMPD2, CHRD, GPD1L, USP34,
RND3, ZNF783, BID, TBL3, DYNC1LI1, MRPS22, SPR, TRIM62, ASIC1, DDOST, NUMB, DOCK6, NUP153, NSMAF, SEC61A2, LRRC14, TRIM32, CPLX2, CCDC9, HS3ST1, BORCS6, HAAO, PPP1R8, DDR1, PLEKHM2,
OCRL, MAP4K2, KCNAB3, ZNF410, KRT33A, CYBC1, SUPT16H, RFNG, R3HDM4, GALNT10, LGALS1, EXTL3, LOC399491, RAB11A, NAA16, RPL18, ANXA2P3, NUBP2, EPB41L2, ADAM20, NOL9, HR, ZNF358, COIL, ELP3
